# SOX10 KO MOUSE GSE12007 CREEDSID GENE 284 UP

Organism: Mus musculus (genes given as human orthologs)
Source: ChEA3 benchmark signatures
Content: genes that go up after a single transcription factor is knocked out, knocked down or overexpressed (GEO study)

Genes (307):
ABHD17A, ABHD4, ACTA2, ACTB, ACTN1, ADIPOR1, AKAP12, AKR1A1, ALDOA, ANAPC5, ANO6, ANXA2, AP2M1, AP2S1, AP3D1, ARMCX2, ARPC2, ARPC3, ARPC4, ARPC5, ATP5F1A, ATP5F1D, ATP5F1E, ATP5MC3, ATP5MF,
ATP5MG, ATP5MK, ATP5PB, ATP5PD, ATP6AP1, ATP6V0D1, ATP6V0E1, ATP6V0E2, ATP6V1C1, ATP6V1D, ATP6V1F, ATP6V1G1, ATP6V1H, B2M, C12orf57, CACUL1, CALD1, CANX, CAPZA1, CAPZA2, CCN2, CCNG1, CD164, CD47, CD63,
CDC37, CDC42, CDC50A, CFL1, CHCHD2, CHMP5, CISD1, CLPTM1L, CLTA, CLTC, CNIH1, COPS5, COPS6, COX14, COX16, COX4I1, COX5B, COX6A1, COX6C, COX7A2L, COX7C, COX8A, COXFA4, CPE, CRLF1,
CSNK2B, CSTB, CTSH, CYCS, DCTN3, DLD, DYNLL1, EGR1, EID1, EIF1, EIF2B1, EIF3F, EIF3G, EIF5A, EMC6, EMC7, FAM3C, FAU, FBLN2, FDPS, FKBP1A, FKBP3, FLNA, FSTL1, FTH1,
FUCA1, GABARAP, GBA1, GHITM, GLIPR1, GLO1, GNB1, GNG10, GPX8, GSK3B, GYG1, H2AC18, H2AJ, H2BC9, H4C2, HIGD2A, HMGCS1, HSBP1, IDH3B, ILK, KCMF1, KLHL13, LAMP2, LAMTOR5, LAPTM4A,
LATS2, LDHA, LEPROTL1, LOXL2, LYPLA1, M6PR, MAGT1, MCTS1, MCTS2, MEA1, MICOS10, MOCS2, MORF4L1, MRPL24, MRPL27, MRPL41, MRPL53, MRPS33, MSMO1, MTAP, MYH9, MYL6, MYL9, NAA38, NCKAP1,
NDFIP2, NDRG4, NDUFA1, NDUFA12, NDUFA3, NDUFA6, NDUFB1, NDUFB10, NDUFB2, NDUFB3, NDUFB5, NDUFB6, NDUFB9, NDUFC2, NDUFS5, NDUFS7, NDUFV1, NEDD8, NIPA2, NIPSNAP3B, NOP10, NOP53, NSA2, OLA1, ORMDL2,
OSTF1, OSTM1, PAFAH1B1, PARG, PARK7, PAWR, PCBP2, PDCD10, PDCD5, PDCD6, PDHB, PEBP1, PFDN5, PFDN6, PIGK, PIGX, PLK2, PLOD2, POLR2K, PPIA, PPP1CA, PPP2CB, PRDX5, PRR13, PSMA2,
PSMA3, PSMB1, PSMB2, PSMB3, PSMB4, PSMB7, PSMC1, PSMC2, PSMC3, PSMC5, PTEN, PTP4A1, QARS, RAB11A, RAB18, RBX1, RCHY1, RELN, RHOA, RNASEK, RNASET2, RNF10, ROMO1, RPL26, RPL31,
RPL36AL, RPS25, RPS27A, RPS28, RRAGA, RSRP1, RTN4, SAP18, SAR1B, SARAF, SDC4, SDF2, SDHA, SEC13, SEC61B, SEC61G, SEM1, SERF1A, SERP1, SF3B5, SF3B6, SFT2D1, SGK1, SH3BGRL, SLC25A3,
SLC25A4, SMIM14, SNX3, SRP9, SRPRA, SSR3, SSR4, SUB1, SUPT5H, SZRD1, TAGLN, TAOK1, TBCA, TIMM23, TIMM8B, TIMP1, TMBIM4, TMBIM6, TMCO1, TMED10, TMEM183A, TMEM59, TMEM9B, TMSB4X, TOMM20,
TOMM5, TOMM6, TOMM7, TOMM70, TPM4, TRAPPC2L, TRMT112, TSC22D1, TSPAN3, TSPAN31, TSPAN6, UBA52, UBE2L3, UBE2V2, UBXN1, UQCR10, UQCRB, UQCRFS1, UQCRH, USP14, VAMP3, VCL, VCP, VDAC3, VMP1,
VPS35, WDR83OS, XPNPEP1, YJEFN3, ZFYVE26, ZWINT, ZYX
